# Aconitine-0.9 mg/kg in CMC-Rat-Heart-1d

Organism: Rattus norvegicus
Source: Enrichr library DrugMatrix
Set type: genes differentially expressed in rat or human cells and tissues after a compound
Resource: https://ntp.niehs.nih.gov/drugmatrix/

Up-regulated or higher (309):
Abcb6, Abhd18, Abi3bp, Acaa2, Acadl, Acads, Acadvl, Acat1, Ackr3, Acsl1, Acss2, Adora3, Adprhl1, Adra1b, Aifm1, Ak3, Akr1b1, Akt2, Alas1, Ankrd9, Anxa5, Ap2m1, Aph1a, Araf, Arhgap21,
Arl6ip5, Armc8, Atp5mc1, Atp5mf, Atp5pb, Banf1, Bnip2, Bola1, Brox, Bsg, C20h6orf136, Camk1, Cand1, Canx, Capn15, Cavin3, Cbr4, Ccdc80, Ccl6, Ccnd2, Ccng1, Cd1d1, Cd36, Cd63, Cd74,
Chkb, Chst10, Cidea, Clic2, Clk3, Clu, Col4a1, Col6a1, Col6a3, Copb2, Copz2, Coq10a, Cox17, Cox5a, Cox6a2, Cox8b, Cpd, Cryab, Ctsd, Ctsh, Cuta, Cycs, Dapk1, Ddc, Decr1,
Derl1, Dlat, Dlc1, Dnajc3, Dohh, Dsp, Echs1, Eef2, Egln3, Ehd2, Eif2s1, Eif5, Eml2, Ephx2, Etf1, Etfb, Faap24, Fabp4, Fam111a, Fam89b, Fh, Fitm2, Foxa3, Fyttd1, Gatad2b,
Gclm, Gdi2, Gldc, Glod5, Golga4, Gpx3, Gripap1, Gspt1, Gypc, Hadh, Hadhb, Herpud1, Higd2a, Hipk2, Hmga2, Hopx, Hrc, Hrg, Hsd17b12, Hspa4, Hspb6, Hspb8, Htra3, Ibsp, Idh3g,
Inha, Inhbe, Irf7, Isca1, Isg20l1, Isyna1, Ivd, Jup, Kcna2, Kcnt1, Klc1, Klf9, Kmt2b, Lamb1, Lamp1, Lamtor2, Ldha, Ldhb, Lmod2, LOC120101643, Luc7l2, Lzts2, Mag, Man2c1, Map1a,
Map2k1, Map2k5, Marchf6, Me1, Med1, Mfn1, Mif, Mlycd, Mmp2, Mmrn2, Mob4, Mrpl42, Mrpl43, Mrps14, Mrps9, Mybpc3, Mylk3, Ndrg4, Ndufa5, Ndufb8, Ndufs6, Ndufs7, Ndufv2, Nedd4, Nexn,
Nfyc, Nid2, Nit2, Nlgn2, Nme2, Nop53, Npm1, Nptxr, Nrbp2, Nudt4, Obscn, P2rx2, Pabir1, Pcca, Pcsk7, Pdia3, Pdk1, Pdk2, Pdlim3, Pdp1, Pecr, Penk, Pgm2, Phlda3, Plat,
Plekhf1, Pmpca, Pnrc1, Pole4, Popdc2, Ppm1a, Ppm1f, Ppp1cc, Ppp2cb, Ppp4r3a, Prkar1a, Prph, Prpsap2, Psma1, Psma4, Psmb3, Psmb4, Psmc2, Psmc4, Psmd11, Psmd12, Psmd2, Psme1, Pts, Puf60,
Rab11a, Rab3a, Rai14, Raly, Ramp2, Rbm39, Retsat, Rgs5, Rnasek, Rnaset2, Rpl10, Rpl39, Rps10, Rps11, Rps17, Rps6, S100a4, S100b, Samm50, Sars1, Scn4a, Selenbp1, Selenop, Selenow, Septin2,
Serf2, Sert1, Shank3, Slc16a1, Slc25a20, Slc25a3, Slc2a4, Slc38a2, Slc6a8, Slco2b1, Sln, Smad5, Snn, Snrnp27, Sparcl1, Src, Srrm2, Srsf11, Srsf5, Suclg1, Swi5, Tacr1, Tagln2, Tatdn2, Tcf4,
Tfam, Tfg, Tie1, Timp2, Tle5, Tmed2, Tmem38a, Tmem41a, Tmem82, Tnni3, Tob2, Tpd52l1, Tpm1, Tpm4, Tpp1, Tppp3, Tpsb2, Tpt1, Trak1, Trim28, Trim35, Trir, Tsc22d1, Tspan12, Ube2b,
Ucp2, Uqcrc2, Use1, Usp14, Vps29, Vps51, Ypel3, Ywhah, Zfp36l1

Down-regulated or lower (291):
Hcfc1r1, Poglut3, Ptpn11, Rps19, C1qc, Ube2f, Mrpl15, Itga7, Ppfibp1, Sgcb, Mat2b, Nrep, Tagln, Cggbp1, Rpl23, Actn2, Tmem11, Tln2, Papola, Efnb3, Acta1, Ccn3, LOC685548, Tpm2, Vdac3,
Crym, Anp32e, Ldhal1, Pccb, Actr10, Timm21, Rab5if, Lhfpl6, Nme1, Alas2, Mycbp2, Fitm1, Rxrg, Rnf7, Glul, Myl3, Coa5, Mrps35, Card19, Ddi2, Eif4g2, Ddx27, Xirp1, Lage3, Rpsa,
Rnase4, Kank1, Bckdk, Fth1, Cxxc5, Snx3, Micos10, Lman2l, Med25, Cavin2, Pgam1, Tcp1, Amhr2, Wsb2, Osbpl9, Vdac2, Uqcrh, Tspan3, Agl, Ciao2b, Rps8, Tsen34, Ybx1, Ahdc1, Inpp5a,
LOC690109, Psmb7, Mrps7, Cyp51, Ppp1r3c, Hspb7, Tubb4b, Phlda1, Plaa, Hnrnpm, Abi1, Golga7, Bcas2, Kiaa1191, Atp5mc3, Mtx2, Dnajc15, Ppp1r14c, Gtf2h5, Dot1l, Paqr6, Jam2, Tjp1, Apoo, Ankrd13c,
Xpo7, Csde1, Gpc1, Pgap6, Ndufb5, Abhd8, Phospho1, Hmgn1, Esd, Pnrc2, Wdr13, Mrpl41, Arf4, Fam174a, Trim72, Smap2, Tyrobp, Churc1, Shmt2, Dennd5a, Fhl2, Rbbp7, Tfrc, Dnpep, Tmcc2,
Hspa8, Cltc, Tcea3, Rock2, Dcn, Psma2, Mxd4, Ndufb11, Usp5, Mdh2, Cops4, Rbis, Rpl32, Tns1, Sdhb, Mfap5, Gsta2, Btbd1, Btf3, Mcrip2, Mlip, Hprt1, Tbca, Rhoa, Col1a1,
Napa, Rnf10, Cops9, Arl1, Acot13, Sdhd, Ybx3, Pde4dip, Mrps5, Polr2f, Hibadh, Bgn, Kgd4, Ube2l3, Hbs1l, Dmac2, Asic3, Cdc42, Gda, Mtmr2, Cavin1, Myh11, Ube2j2, Serpini2, Fam162a,
C1qb, Cs, Bri3, Fhl1, Slain2, Aopep, Hnrnpk, Pfdn1, Nap1l1, Atp5po, Chmp5, Dhrs11, Uba2, Stard7, Pmp22, Nnt, Cox7b, Mrps16, Mpc1, Ptcd3, Sorbs2, Sf3b2, Ppp2ca, Acy1, Eif2s2,
Lmcd1, Ccn2, Snw1, Arl2bp, Atp6v0e2, Macrod1, Rbm18, Hspb3, Snx5, Bzw2, Gadd45a, Cfap20, Scn7a, Tomm22, Tnfrsf12a, Bpgm, Trnt1, Papolb, Nedd8, Gask1b, Zfand6, Tceal9, Vim, Parl, Lamtor3,
Btg2, Emc6, Katnbl1, Flna, Atp1b1, Ola1, Cisd1, Ift43, Mrpl16, Nap1l4, Sirt5, Adamts1, Rangrf, Alkbh3, Arid2, Fbln5, Ergic1, Hk1, Ca14, Ndufa10l1, Rpl10a, Fgl2, Zfp330, Dstn, Sesn1,
Sorbs1, Tceal8, Sec11c, Phf2, S100a16, Sparc, Ckm, Sulf2, Pacc1, Tmem147, Immt, Cox7a2l, Zfp142, Atp5f1a, Ndufa3, Hsbp1, Ghdc, Slc25a4, Fads3, Eif4a1, Col4a5, Fastkd2, Psmg1, Stmn1, Ehd4,
Triobp, Timm10, Rtl8a, Sdcbp, Eln, Sypl1, Pnp, Cnn1, Phb2, Ptgr2, Mrpl45, Ap5m1, Lsm14a, Rack1, Pcbp1, Trappc13
